Organism: Homo sapiens
Source: Enrichr library LINCS L1000 Chem Pert
Set type: genes differentially expressed after treatment with a drug or compound
Resource: https://clue.io/

Up-regulated or higher (23):
ACTB, ADAMTS2, AKAP13, ATN1, ATP6V0C, BABAM2, BAX, CALM2, CCNA2, CDC45, CDKN2D, CPNE6, CPSF6, CRYZ, DHRS2, FCER1G, FOXG1, GCAT, H4C4, HADHB, HESX1, PLCB3, PSMC6

Down-regulated or lower (37):
- ACTB (actin beta)
- ADGRE3 (adhesion G protein-coupled receptor E3)
- ATP6V0A4 (ATPase H+ transporting V0 subunit a4)
- BAD (BCL2 associated agonist of cell death)
- BTN3A1 (butyrophilin subfamily 3 member A1)
- CCND2 (cyclin D2)
- CDC16 (cell division cycle 16)
- CDKL5 (cyclin dependent kinase like 5)
- CES3 (carboxylesterase 3)
- CHRNA5 (cholinergic receptor nicotinic alpha 5 subunit)
- CLIP1 (CAP-Gly domain containing linker protein 1)
- CNIH1 (cornichon family member 1)
- CTDP1 (CTD phosphatase 1)
- DDX28 (DEAD-box helicase 28)
- DKFZP434A062 (uncharacterized LOC26102)
- DUSP3 (dual specificity phosphatase 3)
- ERBIN (erbb2 interacting protein)
- GPATCH3 (G-patch domain containing 3)
- GRK3 (G protein-coupled receptor kinase 3)
- HTR2C (5-hydroxytryptamine receptor 2C)
- HTR3A (5-hydroxytryptamine receptor 3A)
- ICMT (isoprenylcysteine carboxyl methyltransferase)
- IDS (iduronate 2-sulfatase)
- IFNA14 (interferon alpha 14)
- IL22RA1 (interleukin 22 receptor subunit alpha 1)
- KDM4A (lysine demethylase 4A)
- MYL9 (myosin light chain 9)
- NPEPL1 (aminopeptidase like 1)
- OXCT1 (3-oxoacid CoA-transferase 1)
- PKLR (pyruvate kinase L/R)
- PPAN (peter pan homolog)
- PRKCI (protein kinase C iota)
- REEP4 (receptor accessory protein 4)
- RPA1 (replication protein A1)
- RREB1 (ras responsive element binding protein 1)
- SMYD3 (SET and MYND domain containing 3)
- TIMM17B (translocase of inner mitochondrial membrane 17B)

Gene set: CPC012 VCAP 24H-wortmannin-10.0
